Organism: Homo sapiens
Source: Harmonizome dataset Tahoe Therapeutics Tahoe 100M Perturbation Atlas
Set type: drug perturbation
Association: gene-drug perturbation associations by differential expression of gene following drug perturbation
Measurement: gene expression by RNA-seq

Increased expression (100):
MYH9 HSP90AB1 HSP90AA1 ENO1 LDHA EEF2 SET HNRNPA1 SMAD3 DCBLD2 RPS12 ASPH MKI67 HNRNPA2B1 SRRM2 B2M TPM3 TOP2A PPP1R15A HIVEP2 NPM1 PAX8 SPTAN1 APP MACROD2
MT2A RPL3 EEF1A1 SCRN1 SFTPA2 HSPA8 ITGB8 ANXA1 NCEH1 RPL23 TXNRD1 RPS2 FLNA EIF4G1 HNRNPU SLTM DNAJC5 ACTN4 SMC1A PCBP2 SVIL SYNE2 IMMP2L PRELID2 YBX1
DIAPH1 APLP2 BIRC3 CENPF MPRIP HSPD1 IGF2BP2 ITPR3 RPL7 ANXA11 RPS19 EIF4G2 DSPP CTNNB1 YWHAZ NEDD4L NAP1L1 ECT2 MACC1 RPS4X PABPC1 RPS3 RPL26 RPL17-C18orf32 RPL11
FAT1 IPO7 LAMC2 PDIA6 PRRC2C RPS17 ANLN RPL12 ALCAM ANXA3 MACF1 RPL30 OSBPL10 RND3 SMARCA5 TPI1 SPTBN1 RUNX1 RPL35A MAL2 NRIP1 PKM UACA RPS27 MYL6

Decreased expression (100):
HSPA5, GAPDH, AHNAK, IGFBP3, ACTG1, TPT1, HSP90B1, CCND1, PTMA, WDR45B, RPS6, UBE2E2, HMGA1, RPS24, TPM4, IARS1, CAPN2, TMSB10, GNB1, LRRFIP1, NF1, AP2B1, SIPA1L3, CDCP1, GNPDA1,
PDIA5, KRT7, DLC1, LIMCH1, ANXA2, RTN3, RHEX, LMAN1, TUBB, BICD1, H1-0, SHANK2, VCAN, RABGEF1, MAP4, ZNF609, CD2AP, SEC24D, PHLDB2, ATG7, CHCHD2, SRGAP1, BRIP1, TUBA1B, RPL38,
WSB1, CLDN1, BIRC6, IER3, DLG1, RSL1D1, GFPT1, TM4SF1, WASF2, MTDH, UBE2D2, FRAS1, FGD4, NUFIP2, AGAP1, MTHFD1L, GPATCH8, SBF2, ANKHD1, FUS, MINDY2, SETD5, LRPPRC, PPIB, EMP1,
RAB5A, ANKRD10, LASP1, RPS15, HDLBP, HM13, RPL6, VDAC1, KRT19, SLC25A36, SLC7A11, ANKLE2, RPL34, GCC2, CCNI, MBD5, S100A6, P4HB, DPP4, LARP1B, ENOSF1, ZMYM4, SEC31A, TAS2R14, ASH1L

Gene list: Erdafitinib _HEC-1-A
Erdafitinib perturbation in HEC-1-A cell line (Tahoe Therapeutics)
